RAD54L2
Homo sapiens, CM4AI KOLF21J CRISPRi Gene Perturbation Atlas, Harmonizome

Up-regulated genes (265):
A1CF, ABCC9, ABHD1, ACTR2, ACVRL1, ADAMTS18, ADRB3, AFDN, AIMP1, ALDH2, ANKRD20A1, APOA1, APOB, APOBEC3A, APOD, ARHGEF35, ART1, ASB12, ASIC3, ASMT, ATP5MGL, AVPR1A, BANF2, BEGAIN, BNC1,
BTBD16, BTN1A1, C1orf162, C20orf144, C3AR1, C6, C6orf163, C8orf89, CA6, CAAP1, CACHD1, CASQ2, CBLIF, CCL25, CCL27, CCR9, CD226, CD69, CDC14A, CDIN1, CEACAM21, CEND1, CERS3, CES4A, CFAP74,
CIST1, CLUH, COX6A2, CRYBB2, CST4, CTXND1, CUL7, CX3CL1, CXorf38, CYP4A22, CYP4F22, DGKD, DMRTB1, DNASE1L2, DPH5, DPP3, EBI3, EMC7, ENTHD1, EPCIP, EPPIN, ERVFRD-1, ERVV-1, ETV5, EZHIP,
F2, F2RL2, F7, FABP9, FAM110B, FAM151A, FAM193A, FATE1, FBLN7, FCGR2A, FNDC9, FUT8, FXYD3, GABRD, GABRR1, GALNT15, GARIN6, GMNN, GNG12, GOLGA6A, GPD1, GPR150, GPR180, GPR37L1, GPR52,
GPRC5D, GREP1, GSTM5, GSTT4, HCRTR1, HEPHL1, HHLA2, HMGB2, HOXA10, HSBP1L1, HSPB6, HTR6, IL1R1, IL1RN, IL27RA, IL2RB, IMPG2, IRF7, ITGB3BP, ITGBL1, ITIH2, KAZALD1, KAZN, KCNJ15, KCNT1,
KDM2B, KHDC3L, KIAA1614, KLF2, KLHL6, KLK12, LANCL3, LCLAT1, LCT, LGI1, LHFPL2, LHFPL6, LMO2, LOC122526780, LOC124900192, LRFN2, LRRC25, LYPD5, MALRD1, MAP3K7CL, MBD3L3, MGP, MIEF1, MLC1, MMP20,
MOB3B, MSX2, MTTP, MUC7, MYL10, NEUROD1, NGLY1, NOTCH2NLB, NRIP2, NUDT3, NXPE1, OPTC, OR1B1, OR52E5, OR5B12, OR7A17, OXER1, P2RY13, P2RY6, PAGE4, PARVG, PCDHGA4, PDE10A, PDK3, PIAS2,
PIK3C2G, PIK3R2, PLB1, PLEKHS1, PLVAP, PMP2, POLR2L, POPDC2, POU4F3, PPDPFL, PRR15L, PRSS21, PRSS57, PTGER4, PTH, RABL2B, RAMACL, RASSF7, RBBP8NL, RBM17, REC114, REEP5, RELN, RGS21, RGS3,
RORC, RPL17, RSPH6A, S100B, S100G, SAC3D1, SAXO5, SCGB3A1, SDSL, SELPLG, SETSIP, SH3TC1, SKOR2, SLC25A21, SLC26A9, SLC2A13, SLC35G2, SLC44A4, SLC46A3, SLC4A1, SLITRK1, SMIM23, SNAI2, SPMIP11, SPMIP7,
STC2, STEAP4, TAF9B, TAPBP, TAS2R50, TBC1D26, TBX15, TCF21, TDRD9, TEX13C, TF, TFPI, TMEM120B, TMEM121, TMEM213, TMEM52B, TMIE, TMIGD1, TMIGD2, TMPRSS11D, TMSB10, TNC, TRIM52, TSGA13, TXNDC15,
TYRP1, UCN, UGDH, UNCX, USP37, VAT1L, VCL, VPS29, VXN, WDFY4, YJU2B, ZMYND10, ZNF467, ZNF470, ZNF831
